Set: BRD-K36772364_8-{[2-oxo-2-(1-pyrrolidinyl)ethyl]thio}quinoline_VCAP_6.0_h_10.0_um
Species: Homo sapiens
Database: Harmonizome dataset LINCS L1000 CMAP Signatures of Differentially Expressed Genes for Small Molecules
Set type: small molecule perturbation
Association: gene-small molecule associations by differential expression of gene following small molecule perturbation
Measurement: gene expression by L1000 assay

Increased expression (34):
FTH1, TXNRD1, GLUL, HMOX1, 1060P11.3, ATP1B1, SERPINH1, NQO1, C1QB, NQO2, TLE1, LRRC15, CSRP1, GCLM, GATA3, INSIG1, PXMP2, PTX3, FGFR3, NRCAM, THBD, MICAL2, AKR1C2, SULF1, HSPA8,
PLIN2, ME1, CEMIP2, SCNN1A, DNAJB1, SLC7A11, CBR3, GCLC, MSMO1

Decreased expression (14):
FHL1, RNF130, GABRP, MAOA, VNN1, PDE8B, SRGN, APOD, SFRP1, CFD, GATA2, CD44, B3GNT1, CTSH
